Organism: Homo sapiens
Source: Enrichr library LINCS L1000 Chem Pert
Set type: genes differentially expressed after treatment with a drug or compound
Resource: https://clue.io/

Up-regulated or higher (107):
AASS ADCY2 ADH5 ADSS2 AK2 AKAP8L AKIRIN2-AS1 AKR1A1 ALDOB AMZ2 ANKRD17 AP2S1 APOE ARID5B ASIC2 ASRGL1 ATP2A3 B9D2 BATF BCKDK BCL10 BCR BSPRY C2orf42 C2orf68
C5 CACFD1 CACNA1B CALM3 CAPRIN1 CARMIL1 CCL25 CCR9 CDH3 CDHR1 CENPI CEP68 CEP97 CLDN7 CLU CNTN1 COL1A1 CRYGC CTBP1 CYLD CYP4B1 DCLK1 DGCR11 DICER1 DSG2
DTL DVL1 EDEM3 ENSA EPHA3 ERGIC3 ERLIN1 ESR1 FAM149B1 FBXO24 FN1 FOXC2 GPC1 GULP1 HEMK1 HNF4G HOMER2 HSP90B1 HSPH1 IGHM INVS ITGB5 JPT2 KANSL1L KLHL21
LAP3 LOXL1 LYRM1 MBNL2 MIA2 NOTCH1 NPHP4 NREP OR10H2 OR2J3 PHGDH PKP3 PMM2 POLD4 PRB1 PROS1 PTK2B RAC2 REG1CP RHOV RNF34 SMC1A SPACA9 SYNGR3 TFDP1
TLCD3A TMEM258 TNK2 UBE2C USP14 ZNF132 ZNF586

Down-regulated or lower (39):
- LBP (lipopolysaccharide binding protein)
- HDAC6 (histone deacetylase 6)
- CMPK1 (cytidine/uridine monophosphate kinase 1)
- MAP2K2 (mitogen-activated protein kinase kinase 2)
- DTNA (dystrobrevin alpha)
- CPSF7 (cleavage and polyadenylation specific factor 7)
- ZNF783 (zinc finger protein 783)
- CORO1A (coronin 1A)
- L1CAM (L1 cell adhesion molecule)
- TP53BP1 (tumor protein p53 binding protein 1)
- TMCO1 (transmembrane and coiled-coil domains 1)
- COL4A3 (collagen type IV alpha 3 chain)
- NUS1P3 (NUS1 pseudogene 3)
- PLEKHH3 (pleckstrin homology, MyTH4 and FERM domain containing H3)
- CA4 (carbonic anhydrase 4)
- GFPT1 (glutamine--fructose-6-phosphate transaminase 1)
- H4C4 (H4 clustered histone 4)
- COPB2 (coat protein complex I subunit beta 2)
- CYP3A43 (cytochrome P450 family 3 subfamily A member 43)
- ANAPC5 (anaphase promoting complex subunit 5)
- ZNF79 (zinc finger protein 79)
- NUBP2 (NUBP iron-sulfur cluster assembly factor 2, cytosolic)
- AURKA (aurora kinase A)
- CCNC (cyclin C)
- CPNE3 (copine 3)
- LPGAT1 (lysophosphatidylglycerol acyltransferase 1)
- ZNHIT6 (zinc finger HIT-type containing 6)
- ZNHIT2 (zinc finger HIT-type containing 2)
- CCHCR1 (coiled-coil alpha-helical rod protein 1)
- ALDOA (aldolase, fructose-bisphosphate A)
- RPAIN (RPA interacting protein)
- ZNHIT3 (zinc finger HIT-type containing 3)
- CD163 (CD163 molecule)
- BHMT2 (betaine--homocysteine S-methyltransferase 2)
- NRSN2 (neurensin 2)
- MAPKAPK2 (MAPK activated protein kinase 2)
- RECK (reversion inducing cysteine rich protein with kazal motifs)
- OTUB1 (OTU deubiquitinase, ubiquitin aldehyde binding 1)
- DDX3X (DEAD-box helicase 3 X-linked)

Set: CPC012 HT29 6H-k784-3131-10.0
